# CRCGN016_MCF10A.TP53.M_24H:J10

Organism: Homo sapiens
Source: Harmonizome dataset Carcinogenome Chemical Perturbation Carcinogenicity Signatures
Set type: small molecule perturbation
Association: gene-small molecule perturbation associations by differential expression of gene following small molecule perturbation
Measurement: gene expression by L1000 assay

dimethylnitrosamine 99.3 um perturbation at 24 h in MCF10A.TP53.M (Carcinogenome)

Increased expression (10):
AXIN1, PPARG, FKBP14, GFOD1, PACSIN3, ACAA1, CGRRF1, CREG1, NFIL3, SLC25A13

Decreased expression (13):
CAB39, CIAPIN1, THAP11, TEX10, G3BP1, TNIP1, ATG3, COTL1, PPP2R3C, PLP2, ATOX1, MAPKAPK3, MTFR1
